Genes Changed In The Heart Of Dox Treated FRDAkd Vs WT Mice At 20 Wk GSE98790
Homo sapiens, Enrichr library HDSigDB Human 2021

Study: GSE98790
Set type: gene signatures collected for Huntington's disease research
Resource: https://www.hdinhd.org/

Genes (536):
ABCB8, ABCC9, ABCF2, ABCF2-H2BK1, ABHD5, ACADS, ACER3, ACTB, ACVR2B, ACY3, ADAMTS2, ADGRE1, ADI1, ADK, ADSS1, AEBP1, AHNAK2, AIF1, AK4, AK4P3, AKAP7, AKR1B10, AKR1B15, AKR7A2, AKR7A3,
AKR7L, ALDH18A1, ALDH4A1, ALOX5AP, ANAPC16, ANO10, ANTXR1, ANXA3, ANXA5, APIP, APOD, APOE, AQP1, ARHGAP20, ARHGAP30, ARL11, ARL6, ARL6IP1, ARPC1B, ARPC5, ARRDC4, ART5, ASAH1, ASNS, ASPH,
ATF4, ATF5, ATP6AP2, ATP6V1H, ATPAF2, AUP1, AXL, B2M, BBLN, BCKDK, BDNF, BGN, BIN1, BLVRB, BTK, C1QA, C1QB, C1QC, C1QTNF4, C2, C4A, C4B, C4B_2, CALCOCO1, CAMK2B,
CAPG, CASP1, CAVIN3, CBR3, CCL15, CCL2, CCL23, CCL4, CCL4L1, CCL4L2, CCL8, CCN4, CCSER2, CD300LG, CD44, CD52, CD68, CD82, CD84, CD86, CDC14B, CDC14C, CDKN1A, CENPA, CEP112,
CFP, CHAC1, CHCHD6, CHPT1, CHSY1, CLBA1, CLEC4A, CLEC4D, CLEC6A, CMSS1, CMTM3, COA5, COG6, COL14A1, CORO1A, CORO1B, CORO6, COTL1, COX6A1, CRYAB, CRYBA4, CSTB, CTF1, CTSA, CTSB,
CTSH, CTSS, CTSZ, CXCL1, CXCL16, CXCL2, CXCL3, CYB5R1, CYBA, CYCS, CYTH3, CYTIP, DAB2, DBT, DCAKD, DCN, DCUN1D2, DDO, DELE1, DPP3, DPP7, DPP8, DPY30, DPYSL4, DRC8,
DTNA, DUSP28, ECM1, EDNRB, EGFR, EGLN1, EGLN3, EGR1, EIF1AX, EIF1AY, EIF4A1, EIF4A2, EMP1, EMP3, ENTPD5, EPAS1, EPDR1, EVI5, FAAP20, FAHD2A, FAHD2B, FAM131A, FAM234A, FAM76A, FBXL22,
FCGR2A, FCGR2B, FCGR2C, FCGR3A, FCGR3B, FCN1, FCN2, FGF1, FKBP4, FLNA, FLT1, FLVCR2, FOLR2, FOLR3, FPGT-TNNI3K, FPR2, FPR3, FSTL1, FXN, FXYD5, G6PD, GARS1, GCHFR, GCOM1, GDF15,
GHR, GMFG, GMPR, GNB3, GNG2, GNPTG, GORASP1, GPNMB, GPT, GRB14, GRN, GRSF1, GSTK1, GSTO1, GUCD1, GUK1, GUSB, GYG1, GZMM, H2BC10, H2BC11, H2BC13, H2BC21, H2BC4, H2BC5,
H2BC6, H2BC7, H2BC8, HCN2, HEXA, HEXB, HFE, HLA-DMB, HMGN3, HMGN5, HMOX1, HSPD1, HTATIP2, HVCN1, ICAM1, IDH3A, IFI30, IFITM1, IFITM2, IFITM3, IFT81, IGF1, IGSF1, IL15, INHBA,
IRX5, IVD, JKAMP, KANK3, KCNB1, KCNIP2, KCNK6, KCNV2, KLHDC1, KLHL24, KLHL31, KMT5A, L2HGDH, LAGE3, LAMP2, LAPTM5, LAT2, LCP1, LDHD, LGALS3, LGALS3BP, LGMN, LHFPL2, LITAF, LMCD1,
LMNA, LOXL1, LPXN, LRP11, LRP12, LRRC10, LSMEM1, LTO1, LY6E, LY86, LYNX1, LYNX1-SLURP2, LYZ, MAGED2, MAN2B1, MAPK14, MARCHF6, MARCKS, MEOX1, MFAP2, MFAP5, MFSD1, MIF4GD, MLLT11, MLXIPL,
MMAB, MMP14, MMP2, MMP23B, MOV10L1, MRC1, MREG, MRPL9, MRPS25, MS4A6A, MS4A6E, MS4A7, MSRB2, MTHFD2, MYBPC2, MYH7, MYO1F, MYOT, MYZAP, NAA35, NACAD, NAPRT, NCF4, NCKAP1L, NDUFS2,
NEDD9, NFKBIZ, NME1, NME5, NUBP1, NUDT8, NUPR1, NUTF2, OASL2P, OPLAH, OSMR, OXLD1, P2RY13, P2RY6, PABPC4, PACRG, PACSIN3, PAMR1, PCCA, PCOLCE, PDK2, PEX6, PFKL, PGAM1, PGAM4,
PGAP2, PGM5, PHGDH, PHLDA3, PIK3IP1, PINK1, PIP4K2A, PITHD1, PKIG, PLAAT1, PLAC8, PLD3, PLD4, PMM1, PMP22, POLR2J, POLR2J2, POLR2J3, POLR2M, PPP1R15A, PRDX2, PRKCB, PRODH, PROS1, PSAT1,
PSIP1, PSMA3, PSMD14, PSME1, PTPN6, PTS, PXMP2, RAB11FIP3, RAB32, RAB5A, RAB8B, RAN, RAP1B, RAP1BL, RAPGEF4, RASSF5, RBMS3, RCAN2, RCSD1, RDM1, RHOBTB2, RHOC, RHOT2, RIC8B, RMND1,
RNF5, ROM1, ROMO1, RPL30, RPUSD4, RSL24D1, RSPH3, RTN2, S100A6, SAMD9L, SARAF, SARS1, SASH3, SAT1, SCARA3, SCN4B, SCN5A, SCUBE2, SDCBP, SELENBP1, SELPLG, SEMA3F, SERPINA3, SERPINB6, SERPINF1,
SERPING1, SFRP2, SGCG, SH3BGRL, SH3BGRL3, SH3BP2, SH3GLB1, SH3PXD2B, SH3RF2, SHISA5, SIRPA, SIRPB1, SIRPG, SKAP2, SLA, SLAMF9, SLC11A1, SLC15A3, SLC22A5, SLC25A11, SLC25A15, SLC25A26, SLC25A38, SLC25A47, SLC40A1,
SLC46A3, SLC47A1, SLC47A2, SLC48A1, SLC66A3, SLC6A9, SLC7A3, SLC7A5, SNAI3, SNX10, SNX4, SOAT1, SPACDR, SPARC, SPAST, SPG21, SPON2, SPRYD4, SPRYD7, SPTB, SRD5A3, SRL, SRPK3, SRPX, SRXN1,
SSPN, ST6GAL1, STAB1, STBD1, STK17B, SVEP1, SYBU, TARS3, TBC1D10C, TBXAS1, TEF, TF, TGFBR1, TGFBR2, THA1P, THBS2, TIMM8A, TIMMDC1, TIMP1, TLR2, TLR7, TMEM100, TMEM141, TMEM50B, TMOD4,
TMSB10, TNNI3K, TNNT1, TNXA, TNXB, TOLLIP, TPP2, TREM2, TRIB3, TRIQK, TRPC4AP, TSNAX, TTLL1, TUBB2A, TUBB2B, TYROBP, UAP1L1, UBAP2L, UBE3B, ULK2, UNC93B1, UQCC1, UROS, USP18, USP22,
USP39, USP41P, USP46, VASN, VAT1, VCAM1, VIM, VSIG4, WLS, WT1, ZYX
